Gene list: ORC5
Organism: Homo sapiens
Source: Harmonizome dataset CM4AI KOLF21J CRISPRi Gene Perturbation Atlas
Set type: gene perturbation
Association: gene-gene perturbation associations by differential expression of gene A following perturbation of gene B
Measurement: gene expression by RNA-seq
origin recognition complex, subunit 5. The origin recognition complex (ORC) is a highly conserved six subunit protein complex essential for the initiation of the DNA replication in eukaryotic cells. Studies in yeast demonstrated that ORC binds specifically to origins of replication and serves as a platform for the assembly of additional initiation factors such as Cdc6 and Mcm proteins. The protein encoded by this gene is a subunit of the ORC complex. Alternatively spliced transcript variants encoding distinct isoforms have been described. [provided by RefSeq, Oct 2010] (NCBI Entrez Gene Database, 5001)

Increased expression (234):
KLHL30, GLYAT, HORMAD2, CCNB3, NOD2, DRICH1, VSTM2A, SLC22A13, TAS2R1, SHCBP1L, GPR22, ADAD2, FOXA2, ADRB2, OAS1, PCDHA8, SPDYE6, FAM3D, SCARA5, ENPP6, MAP3K7CL, SLC5A9, SDR9C7, RSPH6A, PGAM2,
TAL2, C11orf87, GRIN2C, PTGS1, TMC8, OVCH1, SPX, CSNK2A3, PODNL1, FAM110D, ITIH6, ITIH2, CHRNA10, TAS2R13, HBZ, FAM221B, TRPV5, TNFRSF9, PTGER4, TDRD6, NLRP10, FSCN2, EDDM3B, ARRDC2, KIF2B,
MISP, ZNF804B, LOC114841035, CLDN14, TRPC7, DNAAF1, OR2T8, SLC1A5, SLC25A2, ASB8, TMEM196, FCMR, TSPAN1, UGT2B4, CLDN18, RAG2, LIPT2-AS1, PVALEF, AKAIN1, LY6L, CFAP206, TMEM273, GK3, PLAAT4, SMIM38,
ASDURF, GBP6, MRPS33, LGSN, CCDC92, PPIL3, C1orf162, MSX2, MSX1, TMEM235, ULBP1, OR8D4, WNT11, FAM43B, MAP1LC3C, TPTE, SLAMF7, FMR1NB, ABHD15, BARX1, GSC, PRR4, C1QTNF1, KLRF2, SLC9A3,
SLC9A4, RUNX3, ZAN, GGT6, ZNF679, GFY, MSMP, CLDN34, SLC25A34, GPR12, KCNS1, LY6G6D, CXCR6, OR10R2, KCNA6, TYR, PLA2G4D, GBA3, MCIDAS, CXCR4, C10orf105, CCDC154, CCL27, KCNA1, ERICH6,
CYP2D6, RGS8, EXTL1, MCCD1, COX7B2, CLEC9A, TEKT5, LSMEM1, LY96, EGR2, ASTL, DRD2, SLC6A20, KLF1, BCL2L15, OAZ3, CPA4, CLEC4C, PGR, ADGRD1, MAB21L2, IRGM, OCM, PCDHGA11, FCER1G,
ADAM29, TGM6, TMEM45B, GJC2, IL10RA, FOXP3, LAMP3, DNAH8, OR52N2, SCIN, NPR3, FXYD2, AMIGO3, PSD2, ANKRD30A, EIF4E1B, ASCL5, APOL4, C22orf31, MAPK11, TMIGD2, TEX29, CHTF8, ALOX15B, TMEM255A,
ACKR2, CROCC2, NUTM2D, ACTB, STRC, ROM1, NAT10, BUB1B-PAK6, ESRRB, UBC, BTN2A1, OIP5, CFAP157, C2, LPXN, TESK1, TPM1, PHEX, XTBD1, RNF227, ALX4, TLR2, TM7SF3, RASA4, MROH9,
TMEM245, HAUS2, PRSS23, ZXDC, PNPLA2, ANO4, SCYL2, RBM4, FBXO46, TIGD7, HMGB3, MYSM1, ANXA4, HDAC9, BLCAP, CKS1B, ERP29, RFC5, IMPA1, MTFMT, BAP1, CSMD2, PKN2, SNX10, MATN2,
USP20, LSAMP, ZBTB20, CHSY1, EDF1, SPAG17, TMEM60, UGP2, ABHD4

Decreased expression (125):
- PARP3 (poly(ADP-ribose) polymerase family member 3)
- SOST (sclerostin)
- GRM6 (glutamate metabotropic receptor 6)
- NARS2 (asparaginyl-tRNA synthetase 2, mitochondrial)
- PLXND1 (plexin D1)
- ORC5 (origin recognition complex subunit 5)
- CPZ (carboxypeptidase Z)
- MPZL2 (myelin protein zero like 2)
- SLC41A2 (solute carrier family 41 member 2)
- ARHGAP20 (Rho GTPase activating protein 20)
- IMPG2 (interphotoreceptor matrix proteoglycan 2)
- PNLDC1 (PARN like ribonuclease domain containing exonuclease 1)
- TNFSF9 (TNF superfamily member 9)
- IDUA (alpha-L-iduronidase)
- IZUMO3 (IZUMO family member 3)
- PLXDC1 (plexin domain containing 1)
- MED7 (mediator complex subunit 7)
- P2RY8 (P2Y receptor family member 8)
- CA1 (carbonic anhydrase 1)
- SFTPB (surfactant protein B)
- GUCY2D (guanylate cyclase 2D, retinal)
- CES3 (carboxylesterase 3)
- SAP30L (SAP30 like)
- TAS2R30 (taste 2 receptor member 30)
- AMIGO1 (adhesion molecule with Ig like domain 1)
- HPD (4-hydroxyphenylpyruvate dioxygenase)
- ETFBKMT (electron transfer flavoprotein subunit beta lysine methyltransferase)
- PCDHAC1 (protocadherin alpha subfamily C, 1)
- SERPINB4 (serpin family B member 4)
- RIN1 (Ras and Rab interactor 1)
- KDM2A (lysine demethylase 2A)
- ABCB4 (ATP binding cassette subfamily B member 4)
- CCDC194 (coiled-coil domain containing 194)
- LOC124904542 (uncharacterized LOC124904542)
- NPIPB12 (nuclear pore complex interacting protein family member B12)
- CTSF (cathepsin F)
- SLC45A1 (solute carrier family 45 member 1)
- DNAAF19 (dynein axonemal assembly factor 19)
- CFAP73 (cilia and flagella associated protein 73)
- LCT (lactase)
- STYXL2 (serine/threonine/tyrosine interacting like 2)
- GRAMD2A (GRAM domain containing 2A)
- MIEN1 (migration and invasion enhancer 1)
- APBB1IP (amyloid beta precursor protein binding family B member 1 interacting protein)
- PXMP4 (peroxisomal membrane protein 4)
- NPC1 (NPC intracellular cholesterol transporter 1)
- H2BC14 (H2B clustered histone 14)
- SH3GL2 (SH3 domain containing GRB2 like 2, endophilin A1)
- ASIP (agouti signaling protein)
- INKA1 (inka box actin regulator 1)
- C17orf78 (chromosome 17 open reading frame 78)
- LRP12 (LDL receptor related protein 12)
- SMIM24 (small integral membrane protein 24)
- GJA5 (gap junction protein alpha 5)
- ZNF230 (zinc finger protein 230)
- TBC1D31 (TBC1 domain family member 31)
- JRKL (JRK like)
- RAB25 (RAB25, member RAS oncogene family)
- ZNF772 (zinc finger protein 772)
- PTK7 (protein tyrosine kinase 7 (inactive))
- CALCR (calcitonin receptor)
- C1QTNF2 (C1q and TNF related 2)
- OAF (out at first homolog)
- FLYWCH2 (FLYWCH family member 2)
- SLC25A53 (solute carrier family 25 member 53)
- TMEM70 (transmembrane protein 70)
- CHD4 (chromodomain helicase DNA binding protein 4)
- SNX7 (sorting nexin 7)
- KIRREL2 (kirre like nephrin family adhesion molecule 2)
- RGPD1 (RANBP2 like and GRIP domain containing 1)
- ECT2L (epithelial cell transforming 2 like)
- NTNG2 (netrin G2)
- GTF2H1 (general transcription factor IIH subunit 1)
- ZC3H12B (zinc finger CCCH-type containing 12B)
- CACNA1C (calcium voltage-gated channel subunit alpha1 C)
- PYROXD2 (pyridine nucleotide-disulphide oxidoreductase domain 2)
- ZNF17 (zinc finger protein 17)
- FIG4 (FIG4 phosphoinositide 5-phosphatase)
- HDAC2 (histone deacetylase 2)
- GOSR1 (golgi SNAP receptor complex member 1)
- PLEKHA8 (pleckstrin homology domain containing A8)
- TPP1 (tripeptidyl peptidase 1)
- SAXO6 (stabilizer of axonemal microtubules 6)
- RAB6B (RAB6B, member RAS oncogene family)
- TTC4 (tetratricopeptide repeat domain 4)
- YIPF4 (Yip1 domain family member 4)
- MRPL11 (mitochondrial ribosomal protein L11)
- ARHGEF25 (Rho guanine nucleotide exchange factor 25)
- AK2 (adenylate kinase 2)
- ZNF829 (zinc finger protein 829)
- ADAT2 (adenosine deaminase tRNA specific 2)
- OPA3 (outer mitochondrial membrane lipid metabolism regulator OPA3)
- RBMS1 (RNA binding motif single stranded interacting protein 1)
- SYT2 (synaptotagmin 2)
- ATP6AP1 (ATPase H+ transporting accessory protein 1)
- TTC13 (tetratricopeptide repeat domain 13)
- MAN1B1 (mannosidase alpha class 1B member 1)
- AEBP1 (AE binding protein 1)
- BRD9 (bromodomain containing 9)
- TNFAIP8 (TNF alpha induced protein 8)
- NAP1L5 (nucleosome assembly protein 1 like 5)
- MRTFB (myocardin related transcription factor B)
- HDAC3 (histone deacetylase 3)
- SLC35B1 (solute carrier family 35 member B1)
- SHROOM3 (shroom family member 3)
- HSD17B10 (hydroxysteroid 17-beta dehydrogenase 10)
- SNCG (synuclein gamma)
- NFKBIB (NFKB inhibitor beta)
- UPK3BL1 (uroplakin 3B like 1)
- POR (cytochrome p450 oxidoreductase)
- VANGL2 (VANGL planar cell polarity protein 2)
- SLC35D2 (solute carrier family 35 member D2)
- CTDP1 (CTD phosphatase 1)
- CXXC1 (CXXC finger protein 1)
- HOOK3 (hook microtubule tethering protein 3)
- ABHD14B (abhydrolase domain containing 14B)
- THSD7A (thrombospondin type 1 domain containing 7A)
- GLDN (gliomedin)
- MYRIP (myosin VIIA and Rab interacting protein)
- KRT8 (keratin 8)
- SCML1 (Scm polycomb group protein like 1)
- IGSF21 (immunoglobin superfamily member 21)
- NAT9 (N-acetyltransferase 9)
- GRK2 (G protein-coupled receptor kinase 2)
- LINC02610 (long independently transcribed non-coding RNA 2610)
